Gene list: Indacaterol (maleate)_NCI-H2122
Species: Homo sapiens
Database: Harmonizome dataset Tahoe Therapeutics Tahoe 100M Perturbation Atlas
Description: Indacaterol (maleate) perturbation in NCI-H2122 cell line (Tahoe Therapeutics)
Set type: drug perturbation
Association: gene-drug perturbation associations by differential expression of gene following drug perturbation
Measurement: gene expression by RNA-seq

Increased expression (100):
NDRG1, GAPDH, ELL2, PRKCA, ARID4B, KMT2E, OGA, TOP1, WDR45B, TNRC6B, P4HA1, UBR5, PSD3, TPT1, KDM2A, HSP90AB1, CUL3, TTC3, DCBLD2, HSP90AA1, AKAP12, LRRFIP1, SERPINE1, RICTOR, LCOR,
MYOF, FUS, PSME4, PHF21A, KANSL1, HMBOX1, USP34, DSCAM, SCD, PGK1, TBL1XR1, SNTB1, TBC1D22A, FMN1, TMSB4X, PTBP3, MON2, RAB7A, GRB10, HMGA2, TSC22D2, PPP2R2A, SUCO, ATF4, SERPINE2,
ZNF654, SLTM, GPHN, SPOCK1, ERBIN, DTNA, DUSP10, B2M, RPS8, HOOK2, LRBA, QKI, PAN3, TPD52, MAP4K3, RBM5, DLG1, RPS24, SSBP2, MMAB, NUMB, NRIP1, NIPBL, PPFIBP1, GPBP1,
NCOA3, WWTR1, RPL12, SOS1, IGF2, RAB2A, ZMYM2, ANXA2, AFF1, UBE2E2, CBFA2T2, RPS3, SLK, MT2A, PNISR, FYN, RABGEF1, ATP2B1, FNDC3B, RBM15, ZNF148, RNF149, PTPRN2, TM9SF2, BPTF

Decreased expression (100):
PDE4D, SAMD4A, CEMIP, MCTP1, NKD1, NAMPT, ATP2C2, RUNX1, ROBO2, LDHA, LMO7, PITPNC1, DDIT4, MAGI3, USP33, BACE2, PDPK1, CXCL8, RPL8, PEAK1, GOLGB1, RTN4, MAP4, GLS2, PLK2,
LAMC2, AHNAK, STAU2, KLF6, GNAQ, ZNF292, SRPK2, MAML2, RBM47, ITGA2, PLOD2, SLC24A3, WAPL, SEMA3C, ASCC3, CPE, VPS13C, HIPK2, SEPTIN7, ANKRD17, NUP98, AGO3, PTMA, RPS5, SRP72,
TUSC3, BRIP1, FBXW11, ANTXR2, ILRUN, NHSL1, DSPP, NR3C1, SLC7A11, SLC7A2, PLAUR, TPM4, EEF1D, PPP6R3, PALM2AKAP2, ZFAND3, HNRNPU, URI1, CEACAM5, RPS20, TBC1D5, MAST4, EIF3J, PLEC, EXOC1,
JMJD1C, AHCTF1, PPP1R2, ZNF638, RPS19, UBAP1, ARL15, CSNK1G3, MUC16, ACSL3, SMAD2, SDCBP, LAMB1, RPLP1, SFTPA2, LMAN1, HSPA9, TNFAIP8, MXD1, CAPN2, HLA-B, CDK19, CD2AP, GLRX3, NFE2L2
